Organism: Homo sapiens
Source: BioGRID ORCS
Library: GECKO v2 (CRISPRn, knockout, Cas9)
Format: Pool, positive selection
Genes scored: 21669
Analysis: MaGeCK
Hit criterion: Score.1 (p-Value) <= 0.05 AND Score.2 (Log2FC) >= 2.0
Study: Kratzel A (2021), PMID 34962926

Hits (528):
DPP4, HNF1A, MIR4463, PCTP, PTBP1, OR9K2, CLCN5, TP53INP2, NLGN4Y, NEDD9, ENOX1, EHBP1L1, CDK13, EMCN, BCO2, COX19, RP2, RTN2, BCL6, FRG2C, TIGD1, TNFRSF13B, CNTNAP5, SPRR2B, TMEM203,
MIR4780, EPYC, SYNCRIP, MIR6722, AP4E1, LSMEM1, SHISA4, KLF6, ELF2, UBOX5, KRT20, ZNF480, QSOX1, ATP9B, HNRNPCL2, ECI2, MIR320B1, MIR1205, GPR174, MIR378E, CDH7, CALCR, MIR6827, MIR130B, BRI3,
SHF, MAST1, RAB34, SLC5A7, HOGA1, CDK20, FAM110B, ZNF799, ART1, CORO2A, SYBU, TMX3, BCAS4, PHF24, F5, SLC17A4, MIR1277, RALB, ZEB2, ZNF667, TMSB4Y, DIO1, MIR4291, GLCCI1, DENND2D,
TRIML2, NonTargetingControlGuideForHuman_0900, NonTargetingControlGuideForHuman_0972, RPS7, ZNF185, ARHGEF35, FBXO11, WNT7B, PACS1, C7, KIF3A, NonTargetingControlGuideForHuman_0114, STRA8, TYROBP, ANO9, ADRB2, PAK1IP1, NEUROG1, APOBEC4, CALD1, SYCP3, PER1, PRDM9, SP140, TAL1,
GPR153, SYF2, CKMT1A, FLJ25363, GATC, CHRNB4, AK4, PTCD2, KDM5D, MRRF, IFNW1, ATP5PD, NAB2, AKNAD1, ITFG1, STEAP4, CDKN1A, KIAA1958, RMC1, STXBP5L, CARHSP1, APOM, BGLAP, ELK1, CTDSP2,
DCHS2, FKBP8, MIR4766, MIR4455, MIR6850, ANXA3, NonTargetingControlGuideForHuman_0237, MIR7515, ARID1B, MIR8089, FOXN2, MICAL3, CEPT1, TPPP, IKZF2, FAM110C, NDST3, MIR6775, NonTargetingControlGuideForHuman_0913, MIR181D, PYCARD, MIR3180-3, ZNF747, CHL1, PRR5,
MIR515-1, ERG, OR11H4, UPP2, PTK2, RIT2, PABIR3, NonTargetingControlGuideForHuman_0740, C10orf67, FAM161B, ARFGAP3, GATA1, KMT2D, GALNT9, NonTargetingControlGuideForHuman_0526, SFMBT2, SLC14A1, CC2D2B, NUDCD2, GYS2, MIR4478, MICAL2, EEF1A2, UFC1, ZNF263,
ATP5MC1, TNFRSF10D, DCLK3, TOMM5, DNASE1L1, IKZF1, SPATA22, LMNTD1, SERPINB13, PIGR, OR5M10, TXNDC2, STARD5, ETNK2, MYO9B, PNPLA3, MLN, PACC1, IFI27L2, ASRGL1, ANKS4B, SET, PCDH15, GJC1, HOXB6,
ATF7IP, C1orf50, KCNJ2, PSMB1, CASP8AP2, OCM, MIR553, SYCE3, C11orf96, SIRT3, POFUT1, NOM1, OR2F2, BHMT2, LYRM2, PITX3, LINC02877, MYLK4, LENEP, TMEM229B, MIB2, PSMA8, PARPBP, MINAR1, SPACA9,
LINC01600, MACC1, CD1C, RFT1, ACTMAP, LPCAT3, APCDD1, MIR3935, MYO1F, TWSG1, PARN, CETN3, MIR7106, ISCA1, TBX15, ZNF614, TMEM131L, PPP1R14D, IFNA21, STAM2, GPX3, RGMB, NUDT21, HBG1, C10orf55,
SPMIP9, ZNF416, GTF2H5, SRSF11, MFAP3, ELFN2, UBE2C, PPP2R2C, MEDAG, MAMDC4, SLC5A4, SLC66A1LP, CDKL5, SLC49A4, TAS2R19, GEMIN2, STT3B, SLC45A1, IYD, APOE, LPO, TTC3, GIMAP7, SAA1, CBR4,
MAP3K11, RIPPLY1, PLEKHD1, TCOF1, FZR1, RTEL1, SP6, MINDY4, TMPO, RNASE10, MASP2, ATXN10, SLC34A1, WDR5B, PHC2, GCSAM, PNMA6A, KDSR, ATP2A1, MIR1265, C11orf65, CYB5R2, MTFR1, LRIG2, LMAN1,
CCDC198, GJC2, DRC10, ZKSCAN4, CRB3, CCL23, ARHGAP33, RHOB, S1PR3, CKM, GSTZ1, HELT, CACNG5, TMEM41B, FTL, VDR, PPIF, LDLRAD3, SIRT6, POF1B, STK17A, MUC6, CPSF7, C12orf43, ERO1B,
HLA-DOA, FAM47E-STBD1, WNT5A, SPRR2A, MIR6873, MIR93, MIR302B, MIR5688, MIR519D, MIR200B, MIR30D, MIR548S, MIR4712, MIR4484, MIR3663, MIR6769B, MIR5579, MIRLET7E, DLK2, NOL10, LAPTM4B, PGK2, TLR8, MN1, MPPED1,
SLC22A25, ZNF587B, ANKRD36, MIR584, F8, MIR6793, SLC25A17, RASSF3, MIR8062, PDE4B, TESC, PPP3R1, PCBP3, SNX20, SAMD15, ISCA2, PGM2L1, FGL2, TMC2, MMP9, CD177, TYW1B, SNX9, KCNJ13, PPM1H,
KANK2, CAPN15, CCDC68, GLG1, CYP26C1, SLC25A22, TPO, DDX31, 100500833, DIP2B, VDAC3, TMEM198, DHX37, PLPPR1, STOM, EXT1, TNFAIP3, ALDH1B1, MIR10B, PRKCQ, UBE2E2, MYADM, PVRIG, NFATC2IP, CBX4,
PIAS1, HMGCLL1, MIR3179-3, MIR378D1, BRD2, ANKRD55, RAB1A, PLAAT5, HPR, GPR141, LY6D, TBXA2R, EVA1B, CRYBA2, JSRP1, MIR6772, GALNT8, C20orf202, SAXO6, RFXANK, MIR5693, HDX, HDGFL2, MASP1, SMG8,
BCL2L15, PPP1R12A, RPA4, TDO2, ASAH2B, SENP1, SMARCA5, CXXC4, KRTAP21-1, C3orf52, MIR1246, DNASE2B, MIR544B, MOS, SSX1, TRIOBP, ASF1B, ZNF93, PAQR7, OR51D1, MIR3974, GPR180, MAP1LC3A, MIR10A, MSTN,
OR7G3, RAB22A, MIR6512, MGAT1, CEBPE, MIR6806, MIR892B, MIR4725, SERHL2, NPC1, COPS8, SLC30A1, MIR3137, MIR1266, HSPB2, ATG4B, NUP58, C18orf54, TMEM239, MAP3K14, MTHFS, ACRBP, RBBP7, ITIH3, DLEC1,
KRTAP19-8, EXOG, PAK6, RPTN, MIR6868, DPM1, RMND5B, DEFB107A, GABRP, SLC36A4, EPRS1, FAN1, MIR1282, TNPO2, BEND6, TSHZ3, UGT2B15, AAK1, SSH2, LCE1D, NBPF9, TMEM167B, POTEB2, SYNM, SOWAHB,
ATAD3B, E2F2, SRL, PRH2, PTPMT1, STAT4, TMED5, SLTM, CLDN23, TBC1D20, HTR3B, KNSTRN, POLR3B, NDST1, MIR657, PLA2G4D, NFU1, FSHR, ANXA5, MIR670, CD274, DOCK3, EHHADH, ECHDC1, TTYH1,
FBXW11, EOLA1, LCT

Screen: Increased resistance to virus in HuH-7, Virus: MERS-CoV 0.05 MOI
A genome-scale loss-of-function CRISPR screen was performed to identify host dependency factors (HDFs) essential for MERS-CoV coronavirus infection (second-best LFC method).
Cells: HuH-7 (Hepatoma Cell Line)
Setup: Virus Exposure, 14 Days, Virus: MERS-CoV 0.05 MOI
Phenotype: response to virus
